CPC014 PHH 24H-p0030-10.0
Homo sapiens, Enrichr library LINCS L1000 Chem Pert

Set type: genes differentially expressed after treatment with a drug or compound
Resource: https://clue.io/

Up-regulated or higher (45):
- SNCA (synuclein alpha)
- CYP1A2 (cytochrome P450 family 1 subfamily A member 2)
- CRK (CRK proto-oncogene, adaptor protein)
- PTK2B (protein tyrosine kinase 2 beta)
- PMAIP1 (phorbol-12-myristate-13-acetate-induced protein 1)
- H4C4 (H4 clustered histone 4)
- ITIH4 (inter-alpha-trypsin inhibitor heavy chain 4)
- MPC2 (mitochondrial pyruvate carrier 2)
- POLD4 (DNA polymerase delta 4, accessory subunit)
- EML3 (EMAP like 3)
- EPOR (erythropoietin receptor)
- CRISP1 (cysteine rich secretory protein 1)
- PDIA6 (protein disulfide isomerase family A member 6)
- CLOCK (clock circadian regulator)
- MYLK (myosin light chain kinase)
- ARHGAP22 (Rho GTPase activating protein 22)
- POLG2 (DNA polymerase gamma 2, accessory subunit)
- AMOT (angiomotin)
- ICAM3 (intercellular adhesion molecule 3)
- KLHL21 (kelch like family member 21)
- UBE3B (ubiquitin protein ligase E3B)
- ARSD (arylsulfatase D)
- EPS8 (EGFR pathway substrate 8, signaling adaptor)
- CR2 (complement C3d receptor 2)
- ZNF586 (zinc finger protein 586)
- CDK1 (cyclin dependent kinase 1)
- ASAP3 (ArfGAP with SH3 domain, ankyrin repeat and PH domain 3)
- PHGDH (phosphoglycerate dehydrogenase)
- MSH6 (mutS homolog 6)
- BSPRY (B-box and SPRY domain containing)
- BZW1 (basic leucine zipper and W2 domains 1)
- GLOD4 (glyoxalase domain containing 4)
- HSPH1 (heat shock protein family H (Hsp110) member 1)
- RPL39L (ribosomal protein L39 like)
- HCG4B (HLA complex group 4B)
- STX4 (syntaxin 4)
- NEU2 (neuraminidase 2)
- MELK (maternal embryonic leucine zipper kinase)
- ARHGAP19 (Rho GTPase activating protein 19)
- IGFBP2 (insulin like growth factor binding protein 2)
- CLCN7 (Cl-/H+ antiporter 7)
- ELK1 (ETS transcription factor ELK1)
- FASTKD2 (FASTK mitochondrial RNA regulator 2)
- CEBPB (CCAAT enhancer binding protein beta)
- EDNRA (endothelin receptor type A)

Down-regulated or lower (68):
TMEM230, STAT5B, B4GALT4, ITCH, EMC7, ATXN7L1, BAZ2A, ARPC2, IQSEC3, C1orf115, IFNA2, OR7A5, CADM4, NR3C1, PGGT1B, BCR, BBS4, NRIP2, MAB21L1, AKR1C3, FN1, CIAO3, CDC23, AOX1, ADRA1A,
BCKDK, KAZN, APMAP, FAM149B1, CLCNKB, CDC14B, ADCY2, BCL10, NRIP3, ADCY9, KIAA0319L, HLA-DMA, ASXL2, BAD, KLK13, CLN5, EIF2S1, HLA-DRA, CACNA1I, ENPP1, ADAMTS8, DEGS1, APEH, KCND3, ATP2B2,
LINC01565, CD320, DPYSL4, DNAI2, IL4R, ABHD2, ARID5B, GNL3L, PHKB, ABI2, LHCGR, DUSP7, OGT, USP14, AK2, GNPDA1, ASPN, CERS4
